# Dmrt1 (DataSet_11_026)

Organism: Mus musculus
Source: KnockTF
Method: differential expression after knockdown or knockout of a transcription factor or cofactor; direction is not given

Most changed genes, in the source's order (200):
Serpina3n Tbx19 Zp2 Padi6 Ca3 Zfy2 Or1e1 Tph2 Serpina1f Or7d9 Fmr1nb 4930524B15Rik Scn4b Tmem87a Nobox Ptchd1 Slco1a5 Ap3b2 Arl9 Kctd19 Trpa1 Cfi 1700102P08Rik Dnaaf11 Cyp2e1
4932414N04Rik Crabp2 1700031F05Rik Pdcl2 H2-Eb1 Slc39a8 Cuzd1 Abca16 Prmt8 Fgg Stxbp5l Tsga10 Trim52 Spdya 1700020N01Rik Il13ra2 Hfm1 4930486L24Rik Cbln2 Stk33 Gabrb3 P4ha3 Cfap184 Abcc2 Mybl1
Fam236e Cntn2 Adam2 Phactr3 Sp6 4933409K07Rik Pou2af1 Lrrc43 Gja6 Cnnm1 Pkd2l2 Poln Nsg2 Magea4 Gdpd4 Masp1 BC051142 Dppa3 Rhox11 Rspo2 Magea10 Dmrtc2 Gpr19 1700019A02Rik 1700029M20Rik
Klk1b22 Pasd1 Fn3k Paip1 Akap3 1700028K03Rik Scg5 Pbx3 Tbx1 Cpeb4 Ccnb3 Adam18 Dsg2 Magea2 Cnga4 Fam236c Ptgs2 Kcnj3 Msh5 Ifit1 Wnt8a Cep135 Ehf Crisp1 Ppef1
Scara3 Cd3e Pparg Xlr4b B4galnt1 Caln1 Adam30 Adamts18 Zfy1 Cpn1 Fabp4 Nsun2 En1 Agbl3 Dsc2 Sox30 Spo11 Fgf21 Magea1 Pxt1 Tecta Cabp5 Gm773 Mpped1 Tspan13
Inpp5d Egr2 Ky Lrrc8e Trpd52l3 Cd86 1700013H16Rik Ppil6 Wif1 C3ar1 Sh3gl2 Morc2b Tead1 Fhod3 Magea3 Wnt3 Btn1a1 Ifitm7 Isg15 Or52b2 Ppl Zic3 Pclo Gpr151 Steap3
Il18 Or4c3 Zfp781a Slco1a4 Myt1l Hs3st1 Pax9 Ern2 Rims2 Cldn2 Iqcg Marco Dppa2 Aspa Prdx6 Ascl3 Mdc1 Ugt8a Or52p1 Magea5 Ptpn5 H2-Q6 BC049715 Cpne9 Spata17
Or14j7 Kcna3 G530011O06Rik Adamts16 Enpp2 Runx3 H2-Q7 Lhx2 AI467606 Cdo1 Frzb Pdzk1 Spic Kirrel2 Ms4a6d 2300002M23Rik Cdkl2 Ssxb13 Wdr36 Zfp383 Slc18a1 Gnb3 Slc9a3 Kcnd2 Npat
